Organism: Homo sapiens
Source: Enrichr library Ligand Perturbations from GEO
Set type: genes differentially expressed after treatment with a ligand
Resource: http://www.ncbi.nlm.nih.gov/geo/

Up-regulated or higher (213):
ABRACL, AMOTL2, ANAPC11, AP3D1, APRT, ARL6IP1, ARL6IP4, ATP5MC1, ATP5MC2, ATP5ME, ATP5MG, ATP5PD, ATP6V0C, ATP6V1F, AURKAIP1, BAD, BBC3, BCL2L12, BOLA2B, BRI3, BTBD6, C12orf57, C19orf33, CALR, CCT2,
CCT4, CD63, CDT1, CLPP, COA3, COL18A1, COMMD4, COMTD1, COX14, COX17, COX5B, COX6B1, COX8A, DDAH2, DNM1P35, EBNA1BP2, EBP, ECI1, EDF1, EEF1B2, EFTUD2, EIF1, EIF3G, ELOB, ELOC,
EMC6, EMP1, ETFB, F12, FDXR, FKBP2, FLJ22184, GADD45GIP1, GAPDH, GDF15, GPX1, GSTP1, H2AX, H2AZ1, H2AZ2, H4C13, H4C3, HCFC1R1, HIGD1A, HLA-C, HMBS, HMGB1, HMGB2, HMGN1, HMGN2P46,
HPS6, HS2ST1, HSF1, HSPD1, IER2, IFI27L2, IGFBP2, ISOC2, ITPA, KRT18, KRT19, KRT8, LAGE3, LCE5A, LGALS1, LOC401433, MCRIP2, MDK, METRN, MIF, MRPL23, MRPL41, MRPS12, MRPS24, MRPS34,
MVK, MYL6, MYL6B, MZT2B, NAA38, NDUFA11, NDUFA13, NDUFB1, NDUFB10, NDUFB2, NDUFB7, NDUFB9, NDUFC1, NDUFS7, NICOL1, NME3, NPM1, NPM3, NR1H3, OAZ1, OVCA2, PHB2, PHPT1, PIMREG, PKP3,
PLK2, PLSCR3, POLR2F, POLR2L, POP7, PRR5, PSMB6, PTMA, RAB34, RABAC1, RANBP1, REEP2, RNASEH2A, RNASEH2C, RNF167, RNF181, ROMO1, RPL13, RPL18A, RPL19, RPL21, RPL26, RPL27A, RPL35, RPL35A,
RPL36, RPL37A, RPL38, RPL41, RPL8, RPP25L, RPS10, RPS11, RPS12, RPS15, RPS16, RPS17, RPS2, RPS27, RPS29, RPS2P32, RPS3, RPS6, RPS8, RTRAF, S100A13, S100A6, SAT2, SCYL1, SDF2L1,
SEC13, SELENOH, SELENOW, SERF2, SF3B5, SHISA4, SLC52A2, SMN1, SMOC2, SMR3B, SPOCK2, SSR2, STRA13, SYNE4, SYNGR2, TADA3, TBCA, TIMM13, TK1, TM7SF2, TMA7, TMEM106C, TMEM121, TMEM158, TMEM184B,
TMEM205, TMEM258, TMSB10, TOMM5, TSTD1, U2AF1, UBE2S, UBL5, UBXN1, UQCC3, UQCRH, UQCRQ, WASH2P

Down-regulated or lower (387):
ACO2, ACTB, ACTC1, ACTG1, ADM, AIMP2, ALDH18A1, ALDOA, ALDOAP2, ALG5, ANXA5, APLP2, APMAP, ARF4, ARHGAP33, ARPC1A, ARPC2, ARPC3, ATP1A1, ATP5F1A, ATP5F1B, ATP5MC3, ATP5PB, ATP5PF, ATP5PO,
ATP6AP1, BCAM, BEST1, BLTP2, BMP8B, BRK1, BTF3, BTF3P11, C19orf73, C1QBP, CACNA1E, CASP8, CBS, CBX7, CCNB1, CCNI, CCT3, CCT5, CCT7, CD4, CD81, CDC42EP5, CDK2AP1, CHP1, CKB,
CKS1B, CKS2, CLDN7, CLPTM1L, CLSTN1, CLTA, CLTC, CMC2, CMIP, COA4, COPS6, COPZ1, COTL1, COX6A2, COX7A2, COX7C, COXFA4, CRHR2, CSNK2B, CYB561D1, CYB5A, CYP51A1-AS1, DBI, DDIT4, DDOST,
DDX39A, DDX47, DDX5, DEXI, DLGAP3, DNAJB1, DNASE1L1, DYNC1H1, DYNLL1, ECHS1, EDARADD, EEF1A1, EEF1G, EIF3C, EIF3D, EIF3I, EIF4A1, EIF4A3, EIF4G1, EMG1, EN2, ENO1, ENTREP3, EPOP, ERH,
ESYT1, EXOC3L2, FAM131C, FAM162A, FAM193B, FBL, FBRSL1, FBXL17, FCRLB, FDFT1, FDPS, FGF3, FTH1, FTHL17, FTL, FUCA2, FUT6, GABARAP, GALR3, GAPDHP62, GGT6, GINS2, GLI4, GNG11, GPR150,
GPX4, GRIN2D, GSTM3, GTF3A, H3-3A, HCN4, HDAC1, HINT1, HNRNPC, HNRNPL, HSBP1, HSD17B2, HSP90AB1, HSPA8, HSPB1, HSPE1, ID1, IER5, IFITM5, IFRD2, ILF2, INAFM1, JPT1, JTB, KIAA2012,
KIF2C, KLK3, KMT2C, KPNA2, LAPTM4A, LAPTM4B, LBX1, LCE1A, LCE1C, LCE1D, LDHA, LDHB, LINC00304, LINC02076, LOC100130331, LOC644936, LOC649294, LRP3, LTAP1, MACROH2A1, MAGEA12, MAGEA2B, MAGED1, MANF, MAPK1,
MAT2A, MCM3, MCM6, MDH2, MGC10814, MRFAP1, MRPL12, MRPL20, MRPL51, MRPL9, MYH9, MYL12A, MYL12B, MYPOP, NCAPD2, NDUFA8, NDUFAB1, NDUFS5, NDUFS6, NHP2, NIBAN2, NKD2, NME1, NPAS3, NPC2,
NUCLEOLIN, NUTF2, ODC1, OGFR, P4HB, PALM2AKAP2, PARD6G, PARK7, PARP10, PCBD1, PCBP1, PDIA4, PDIA6, PEBP1, PFDN5, PFKP, PFN1P2, PGD, PGK1, PGM1, PIEZO1, PKN2, POLE3, POLR2G, POLR2H,
POMP, POTEE, POTEF, PPDPF, PPIA, PPIAP30, PPIB, PPP1R14B, PPP1R35, PPT1, PRDX1, PRDX2, PRDX4, PRDX5, PRDX6, PRMT5, PRNP, PRPF8, PRR7, PRSS57, PSMA2, PSMA6, PSMA7, PSMB1, PSMB4,
PSMD13, PSMD14, PSMD2, PSME1, PSME2, PTMS, PTTG1, PTTG2, RAB5IF, RCOR2, RHOA, RNF187, RPA1, RPA2, RPL10, RPL10A, RPL10L, RPL11, RPL14, RPL15, RPL17, RPL19P12, RPL22L1, RPL23AP7, RPL24,
RPL27, RPL28, RPL29, RPL3, RPL30, RPL31, RPL32, RPL34, RPL36A, RPL39, RPL4, RPL5, RPL6, RPL7, RPL7A, RPL9, RPLP0, RPLP0P2, RPLP1, RPLP2, RPN1, RPS10P7, RPS13, RPS14, RPS15A,
RPS20, RPS21, RPS23, RPS24, RPS25, RPS27A, RPS28, RPS3A, RPS4X, RPS5, RPS7, RPSAP52, RTN3, S100A10, SAP18, SDF4, SEC11A, SEM1, SF3A2, SF3B2, SHMT2, SLC25A3, SLC25A5, SLC2A14, SMARCA4,
SMARCC2, SND1, SNHG5, SNORA78, SNRNP200, SNRPD3, SOX3, SPATA2L, SPG21, SPINT2, SPPL2B, SPSB4, SQSTM1, SRP14, SSRP1, STARD7, STIP1, STT3A, SYCE1L, SYN1, TALDO1, TBCB, THAP4, TKT, TLE1,
TMBIM6, TMEM175, TMEM183BP, TMEM203, TOMM7, TPD52L1, TPI1, TPSG1, TPT1, TRIM16L, TRIP6, TRMT112, TSEN34, TSPAN10, TSPAN3, TUBA1C, TUBA4A, TUBB, TUBB4B, TXN, TYMS, UBB, UBC, UBE2E3, UQCRC2,
UTS2R, VCP, VDAC2, VHL, VIM, WDR45B, WLS, WNT6, ZNF525, ZNF575, ZNF579, ZSCAN10

Set: estradiol_human_endometrial cancer cells_GSE56946_ligand:226
Study: GSE56946
